Organism: Homo sapiens
Source: Harmonizome dataset NIBR DRUG-seq U2OS MoA Box Gene Expression Profiles
Set type: drug perturbation
Association: gene-drug perturbation associations by differential expression of gene following drug perturbation
Measurement: gene expression by RNA-seq

Increased expression (6):
RPS18 BLVRB RPLP2 COX6A1 TUBB4B ROMO1

Gene set: AF-83-BX08_0.01uM
Dose=0.01uM (Novartis)
